Organism: Homo sapiens
Source: Harmonizome dataset LINCS L1000 CMAP Chemical Perturbation Consensus Signatures
Set type: small molecule perturbation
Association: gene-small molecule associations by differential expression of gene following small molecule perturbation
Measurement: gene expression by L1000 assay

Increased expression (190):
RPA2, ZDHHC4, ATP12A, COASY, CLEC5A, FGGY, BAZ1B, LINC00623, PSMB4, CRYL1, HOXC11, PRDM13, EPHB1, AEBP1, PFDN5, IL16, SSTR4, TRANK1, SLC26A10P, RNASE1, ISG20, LAGE3, CUL1, NXF2, PRAME,
PLP2, ESPL1, NDUFB2, TAF12, SCGB1A1, PYGO1, DLX5, RBMX, SIRPG, ATP6V1F, DIDO1, NUBP1, H2AC14, ROR2, H1-5, DHX8, ECH1, DCLRE1A, WNT5B, CHCHD2, PSMB3, POU4F1, DLX6, CIB1, FAM20B,
GSTO1, CS, IFNB1, DGKG, CDCA4, H4C7, AQP1, DDX56, ANXA11, LINC01587, CABIN1, ARSB, HBB, CEACAM4, TCN2, TRNAU1AP, RPS11, SPACA9, H2AC13, B4GALT5, GGA2, CRB1, CBFA2T2, MCRS1, GK3,
THOC5, PHF10, MZT2A, BOLA1, KRT15, CST6, ZNF516, RANBP1, HOXB9, POLR1E, PSMB1, HRK, FYCO1, SEMA4F, GRP, DCXR, NPLOC4, VPS33B, AP4M1, TAFAZZIN, LANCL2, CITED1, B3GALT5, CDKAL1, INPP5J,
TP53AIP1, ANO3, PSMC1, PRRX1, NEK3, TFDP2, NLRP1, HCCS, GPNMB, GUCY1B2, TOP3B, MAGED2, ALOX15, DLL3, DYRK4, KIF25, TRIM21, GSTT2, POR, CXCR5, TAPBP, ADRM1, SERPINB3, RALYL, HOXA2,
PTPN18, HCFC1, FKBP4, COPZ2, FOXG1, TNR, KIR3DL1, INSL4, MARCO, SERPINF1, CYP2F1, AFF3, BRD3OS, NOL9, DHRS9, ROS1, VPS72, NDUFB11, APOBEC3C, PHKA1, ANGPTL4, TRIM68, NDUFAF3, GJA5, ABCC6,
KIF13A, HUWE1, SCNM1, EFNA4, CRYBA1, NUDT1, NAT10, RPS6KA6, COMT, PDCD6, PRODH, AKAP12, CST7, NIT1, HOXB5, CRYM, N4BP2L2, MRTFB, SIDT1, DPY19L1, ICA1, CHST10, GPS1, GNAL, RAD54L2,
RARS1, ZNF816, CEP131, NIT2, KIR2DL4, POLR3C, CA1, RPL12, ZNF215, TXNRD3, MPL, TARBP2, EIF5A2, S100A4, CXCR3

Decreased expression (209):
SH3YL1, HIF1A, EDIL3, USP32P2, CHGA, TNFRSF17, AASS, UPK3B, RNPS1, MZB1, METRN, INTS13, TLE1, IFRD1, CD200, NARS1, ZBTB7A, IRF1, USP32, CDH15, CDC42EP3, GATA6, KHDRBS3, TNNT2, CCND1,
DPYSL2, GNA11, ATG3, LMTK1, UTP3, TASL, EDNRB, VCL, PDIA3, SEPTIN10, CCDC47, KCTD12, EML2, TNFAIP2, PCBP3, SYNJ2, PLK2, LAMA3, IL15, MEF2D, INTS3, NR1D2, PIK3C2A, MAPKBP1, RAP2A,
VPREB1, MEX3C, GJD2, PPP2R2B, CCL11, GLS, VAPA, RAD21, MYOG, UBE2J1, CDKN2D, COLQ, GNPAT, PIN1, MOAP1, ELF2, PRMT2IP, MARCKS, DNM1L, PPP2R5B, STAT1, LAT2, ZNF768, AKT3, RAP1A,
BCAT1, PDGFA, BOK, ZBTB38, MYF5, FAM131A, RIOX2, PLIN3, ENOPH1, DNAJB6, QTRT1, PNPLA3, ST6GALNAC5, ARID4B, TMEM260, SNX24, STAC, YES1, IPCEF1, GCDH, SOS2, DUSP7, KDR, MAFK, CELF2,
CYTH4, SYNE2, BRD1, FANCL, L2HGDH, EPB41L3, ATP8A1, GRSF1, CLDN16, MINDY2, EIF2AK3, PTP4A2, KLHL4, ALAD, ZMIZ1, DAAM1, OLFML2A, SCN2B, LIPG, USP7, POMGNT1, TMED7, ZNF197, FLRT2, DDAH1,
RAB33B, ERF, NPDC1, BAG3, RSRP1, DNAJB2, LILRA2, SAMD4A, EHD4, CLIP2, MAP3K13, ZZZ3, ARL4D, FABP2, AGPAT5, DPYD, FBXW2, BBC3, NECTIN3, RNF11, SKIC3, TSPAN4, RAD17, TAF2, TMED5,
RDH11, TBC1D4, ACTB, ATP11B, NAA16, CD300A, CDC42EP1, CLDN1, SMIM7, LARS1, OPN3, PAWR, HNRNPA0, OTOR, INS, INAVA, BICD1, OAT, PLAAT3, ELAVL3, ESR2, NPR1, CHKA, ABCB9, H1-0,
RNF44, EDEM1, ABCA2, DYRK3, TFB2M, MCF2, SLC25A32, MFHAS1, DPP4, CDC42EP2, PLSCR4, THAP9-AS1, STRAP, ANXA5, MINDY3, ENPP2, DENND3, RIOK3, KCNMB2, AGAP1, DNASE2, FOXN3, IL1A, CHD1, SLC18A1,
BCAT2, FAM30A, ARHGAP29, FUBP3, MEST, CDKN2B, PDGFB, SERINC1, CREB5

Gene list: BRD-K00797068
